Organism: Homo sapiens
Source: Enrichr library LINCS L1000 Chem Pert
Set type: genes differentially expressed after treatment with a drug or compound
Resource: https://clue.io/

Up-regulated or higher (16):
ABCA5, ALDH18A1, APEH, CCL5, DAP, HDC, INPP1, KAT7, MNAT1, NFIB, PDHX, PMPCA, PRY, RASA1, RFX5, SLC1A4

Down-regulated or lower (14):
IMPDH1 BTF3P11 PEX1 PGAM1 ATP6V0A1 ASAP2 ADAP1 CHML IDUA HTR3A INPP5B DUT GJB3 HTR2C

Gene set: CPC008 HT29 6H-ncgc00184937-01-10.0
